Organism: Homo sapiens
Source: Enrichr library LINCS L1000 Chem Pert Consensus Sigs
Set type: genes differentially expressed after treatment with a drug or compound
Resource: https://maayanlab.cloud/sigcom-lincs/#/Download

Up-regulated or higher (247):
A2M, ABL1, ACTN4, ADCY1, ADGRE5, AFP, AGR2, AKAP12, AMDHD2, ANP32A, AP1M2, ARID1A, BAHCC1, BAMBI, BCHE, BCL7A, BMP2, BMP4, BMP6, BSCL2, CCL5, CDA, CDC34, CEACAM5, CENPB,
CFH, CHI3L1, CHST1, CNOT6, COL4A5, COL9A2, CPOX, CREB1, CRIP1, CRIP2, CSGALNACT1, CSTB, CXCL1, CXCL2, CXCL3, CXCL8, CXCR2, CYP24A1, DAPK1, DBN1, DCAF16, DDX41, DEAF1, DHFR, DIO2,
DKK2, DMTF1, DNTT, EEF1A2, EHMT2, ENO2, EPHA2, EPHA4, EPHB4, EVL, EXT1, FAM117A, FBXW2, FCGR2A, FCGR3B, FGB, FGG, FGL2, FLRT3, FOXA1, FPGS, FRZB, FTH1, FZD10, GALNT12,
GNAS, GNG11, GOLGA8A, GPC3, GPRC5A, GUCY1A1, GUSB, HILPDA, HIP1, HMOX1, HOXA10, HPCAL1, HSD17B6, HSPA2, HSPA6, HSPH1, IARS2, IGF2BP3, IKZF1, IL13RA2, INA, INTS8, ITGA3, KANK2, KCNK3,
KCNS3, KDM5B, KIF5C, KRT19, KRT7, LAMB1, LAMP5, LAT2, LCN2, LIMCH1, LMO2, LMO3, LPCAT1, MACF1, MAFB, MAML1, MBP, MCM2, MCM3, MCM7, MEIS2, MET, MLH1, MLLT3, MLPH,
MLXIP, MRPS16, MUC5B, MYB, MYH10, MYLIP, MYO5C, NASP, NBPF10, NELL2, NETO2, NINL, NKG7, NMU, NOP56, NR2F1, NR3C1, NRGN, NUP133, OSBPL10, PACSIN3, PANK2, PARP8, PCDH9, PCLO,
PCNA, PCNT, PCSK1N, PDE4B, PDGFA, PEG10, PFKL, PFKP, PHKA1, PHLDA2, PIGB, PILRB, PITX1, PLK2, PLPP2, PNMA2, PNN, PODXL, POLR2J, POLR2L, POU2AF1, PPP1R3C, PRKCH, PRMT2, PSCA,
PSRC1, PTGDR, PTGER4, PTP4A3, PWP2, RAB25, RAB27A, RAB5IF, RAD9A, RAI14, RASGRP1, RFC2, RFX5, RGS5, RHOD, RIPK4, RNF130, RRP1B, RRS1, RUFY1, S100P, SELENBP1, SH3GLB2, SLAMF7, SLC14A1,
SLC1A4, SLC43A3, SMAD7, SOBP, SOCS2, SOD2, SOSTDC1, SOX11, SPON2, SPTAN1, ST3GAL5, STAP2, STEAP1, STIP1, STX1A, TBC1D9B, TERF2, TFF1, TGFB1, TGM2, TIA1, TIMELESS, TKT, TMEM158, TMEM243,
TMSB15A, TNFSF4, TPM4, TPPP3, TRAPPC10, TRIP6, TUBB4B, TYMS, UBE2C, UBE2J1, UBE3B, VCAM1, WFDC2, WFS1, WIPF1, WLS, XPO7, ZFP36L1, ZKSCAN1, ZNF146, ZNF274, ZNF638

Down-regulated or lower (248):
DCK, PLEK2, DUSP22, NUBPL, CXCL14, SCGB1D2, CDC42, SELL, SYBU, KRT14, SPARCL1, CD9, LXN, FAR2, PLIN2, STAB1, RPL35A, RELB, CD99, CYP3A4, RAB32, NUSAP1, KRT2, AP2B1, SRPX,
GALNT6, CTH, HSPB8, BTG1, CYP3A5, HOXB2, SLC2A6, LAMP2, ACTG2, IL1R1, ARMCX3, MT1E, SCRG1, SORL1, DLK1, RAB4A, DIPK1A, AGTR1, HPRT1, STX12, SCGB2A2, NRAS, EFCAB11, ADIPOQ, PCK1,
VAMP8, KRT1, EMP1, SERPINF1, TPSAB1, SPAG7, ABHD4, MSX1, PID1, ZW10, MPO, TMEM176B, KIF14, GABARAPL2, EAPP, RALA, RAB9A, MED13, LIPG, CTSZ, CFD, CASP7, BIRC2, MAGED2, CDO1,
BBOX1, MUC2, TMEM176A, WT1, SUB1, PALLD, CSTA, MYL9, PDK4, S100A10, CD320, IRS2, TBX3, DMAC2L, BTG3, CYP1A1, HOXB6, POPDC3, JUN, MAGEB2, PAK1, FBXO21, IL6ST, CREB3L1, ATF3,
COL5A2, CD36, ZFAND6, CDKN2C, GNAQ, REG3A, TOB1, FGF13, EIF1AX, STAP1, SPINT2, SRGN, TKTL1, GAS6, ACOT7, CCR7, LPL, CD69, CD55, ISG15, CD48, CPT1A, THBS1, GSTA1, TSPAN7,
LYPLA1, SHC1, F13A1, IKBKE, HOXC6, PPM1A, DCXR, GJA1, MTM1, MAMLD1, CHPT1, PLPP1, MT1X, LMCD1, PCTP, HERPUD1, STAT6, TJP2, ZFAND5, PEA15, STXBP6, RXYLT1, CD248, OGFRL1, PTX3,
OLFML3, ACTR3, PPP1R2, IFT20, DOK5, RCN1, OLFML2B, GPA33, MAPK13, XBP1, STAR, GNE, SULT1C2, TIMP3, AADAC, CTSC, NFATC3, CREG1, SESN1, PDGFC, DEPTOR, MPC2, CCL19, CNN3, RAB13,
DLG1, SRC, LRRN3, MT1M, HEY1, MGST3, UCHL1, PLIN1, TGFBI, BCAT1, PTPRG, OSBPL8, VAT1, PER1, GPX7, TPSB2, REEP5, ADIRF, DNAJC15, VPS8, SNAI2, TRIM29, IFI27, CD1E, COX7A1,
PKP2, COL11A1, IRF9, SPIB, MNAT1, SMYD2, NES, SOX9, LIMA1, RP2, NUCB2, TBXT, CRYAB, GM2A, ADAM28, SFN, TNFAIP3, TBL1XR1, PCK2, NPTX2, PSTPIP2, CD40, KLK5, CCN1, SNCA,
C3, GPM6B, RGCC, APOD, RBBP7, ACOX1, DDIT3, DAD1, TMEM204, CCNA1, GLUL, ARHGEF40, TMEM100, CPA3, ANXA1, LTB, UCK2, IFIT1, CAVIN3, IL18, EFEMP1, MT1G, PAQR3

Set: Harmane
